Organism: Homo sapiens
Source: Enrichr library LINCS L1000 Chem Pert
Set type: genes differentially expressed after treatment with a drug or compound
Resource: https://clue.io/

Up-regulated or higher (31):
- ABL1 (ABL proto-oncogene 1, non-receptor tyrosine kinase)
- APOL5 (apolipoprotein L5)
- ARHGAP28 (Rho GTPase activating protein 28)
- ASMT (acetylserotonin O-methyltransferase)
- ATG3 (autophagy related 3)
- ATP2A3 (ATPase sarcoplasmic/endoplasmic reticulum Ca2+ transporting 3)
- BBIP1 (BBSome interacting protein 1)
- BNC2 (basonuclin zinc finger protein 2)
- CA12 (carbonic anhydrase 12)
- CACNB1 (calcium voltage-gated channel auxiliary subunit beta 1)
- CALM1 (calmodulin 1)
- CCL5 (C-C motif chemokine ligand 5)
- CDC14B (cell division cycle 14B)
- CHRDL1 (chordin like 1)
- CR2 (complement C3d receptor 2)
- CRB1 (crumbs cell polarity complex component 1)
- CSNK2A1 (casein kinase 2 alpha 1)
- EHMT1 (euchromatic histone lysine methyltransferase 1)
- ENPP1 (ectonucleotide pyrophosphatase/phosphodiesterase 1)
- EP400 (E1A binding protein p400)
- FERMT2 (FERM domain containing kindlin 2)
- FPGS (folylpolyglutamate synthase)
- GNB5 (G protein subunit beta 5)
- GRWD1 (glutamate rich WD repeat containing 1)
- NAXD (NAD(P)HX dehydratase)
- NOTCH1 (notch receptor 1)
- NQO2 (N-ribosyldihydronicotinamide:quinone dehydrogenase 2)
- PLXNA1 (plexin A1)
- TMEM230 (transmembrane protein 230)
- ZSCAN12 (zinc finger and SCAN domain containing 12)
- ZYX (zyxin)

Down-regulated or lower (63):
AKAP13, AP3S2, AREG, ARFGAP1, ATP2A3, ATP6V0A1, BMAL1, BTF3P11, CEP76, COLGALT2, CYCS, DBP, DLEC1, DOCK9, DPF2, EHD2, EID1, EPS8, ETS1, FKBP1A, GTF2H2B, H2BC8, HSPG2, HUS1, ID4,
IL16, IL27RA, INTS9, IPO9, IRS1, ITGB3, ITSN1, JMJD7, KAT7, KCND2, KCNQ2, KHDRBS3, KIF18A, MARS1, MBNL1, NHLRC2, NOLC1, NPBWR2, NR0B1, NR0B2, NR2F6, OGT, PHC1, PLEKHH3, PMP22,
PMPCA, PNLIPRP2, PPP6R1, PRY, PTMA, PTPN21, QKI, RARB, ST3GAL6, TACC2, TBC1D1, TG, XK

Set: CPC002 HCC515 24H-anafranil-10.0
